# Bentamapimod_Hs 766T

Organism: Homo sapiens
Source: Harmonizome dataset Tahoe Therapeutics Tahoe 100M Perturbation Atlas
Set type: drug perturbation
Association: gene-drug perturbation associations by differential expression of gene following drug perturbation
Measurement: gene expression by RNA-seq

Bentamapimod perturbation in Hs 766T cell line (Tahoe Therapeutics)

Increased expression (100):
NFATC2, B2M, MT2A, MBNL2, ANXA1, CD44, ESYT2, RPL12, RPS8, SIK3, IGF2, RPS12, RPS3, KTN1, RPS19, EIF1, MBNL1, RAI14, HSP90AA1, JMJD1C, ANKRD12, EZR, DUSP6, KLF5, IFITM3,
HLA-A, PRRC2C, RFX2, HSP90AB1, TXNIP, DST, CAMK2D, PALM2AKAP2, DSTN, NAMPT, APLP2, PCBP2, ATP2B1, RPS27, MT1E, RPS6, EIF4G2, RPL11, ATP2B4, IFITM1, MDK, NAP1L1, RPL5, CSTB, TES,
RPL18, RAPGEF2, SFTPA2, RPL23, LDHA, RAB2A, ANKRD28, DPM1, ARIH1, RPL26, BNIP3L, FTL, RACK1, EXT1, ANGPTL4, SLK, TAGLN2, SON, PPDPF, MSN, TBC1D8, NPM1, EIF2AK2, DNAJA1, ZFP36L1,
NFIB, RFX3, RPLP0, NUCKS1, PUM1, GPRC5B, SRRM1, SF3B2, DNAJC8, GOLGB1, SLTM, FOS, ARHGAP21, CAMK1D, CSNK1A1, AKAP9, LARP7, RPS14, PPP1R15A, CAPZA2, EFNA5, ARRDC3, ITPRID2, ANO6, ITPR2

Decreased expression (100):
CD55 TIMP3 FLNB IL1RAPL1 SULF1 TRIO GAPDH DPYD HSPA5 PHLDB2 HSP90B1 AHNAK ACTN4 CEMIP HSPG2 NDRG1 SLC35F3 RIGI ADAMTS16 LOC112694756 PALLD DDX60L HIVEP3 BCL2L1 GRB10
ADAMTS6 CANX MECOM ZC3HAV1 ZNFX1 HM13 KCNMA1 PLEC ST3GAL6 PDIA3 THSD4 H1-0 NEK7 SLC45A4 BCAR3 GPRC5A DOCK5 KRT17 ACTG1 HSD17B2 DDX60 CDH11 CUL4B FOXO1 PYGL
BLCAP RIN2 C4BPB B4GALT5 PLAT ABI3BP SLC38A2 PGK1 HMGA2 ADAM10 RBM39 NIBAN2 PKM RABGAP1L PSD3 ZEB1 MBOAT2 PARP4 ARFGEF2 RICTOR EMP1 F3 ITGBL1 PDLIM5 PRELID2
MYO10 DGKH ANKRD11 ASAP2 POTEF ANKRD10 NRCAM NT5C2 PFN1 SLC6A6 ASPH SEMA4B FN1 ANO1 TMSB4X ARPC2 FRMD4B SLC9A8 AFAP1 TM4SF1 APOL2 UBE2V1 SEC24D KIAA1217 MTAP
